# Clofoctol

Organism: Homo sapiens
Source: Enrichr library LINCS L1000 Chem Pert Consensus Sigs
Set type: genes differentially expressed after treatment with a drug or compound
Resource: https://maayanlab.cloud/sigcom-lincs/#/Download

Up-regulated or higher (248):
ATAD2, PNO1, HAS2, THOC2, PROM1, NCOA6, ACTN1, FGG, GSAP, ASPM, SINHCAF, TMEM33, CDC7, CPD, FGA, INHBA, MOB4, SIX2, SMARCC2, GREM1, CXCL10, HK2, MIS18A, S100P, NOC3L,
CDC20, FABP5, BOP1, SLBP, MRPL42, COG7, NCAPH, CD200, PITX1, HDGFL3, MCM10, AIMP1, ABAT, NR2F2, S100A8, RNF130, NEK7, AP5M1, IDH3A, ISL1, SPEN, KIF18B, CHI3L1, DBF4, SH3BGRL3,
G0S2, CREB3L2, PRELID3B, LXN, NLK, RAD23A, MAD2L1, CAST, MAGEA6, CDK4, CDKN3, SLC2A1, SERPINE2, TPBG, VCAM1, PRMT2, SYCP2, PNKP, CEACAM6, ITGA8, NCK1, STIMATE, PIK3R3, IL1R2, CYCS,
DLGAP5, TBC1D1, HNRNPA0, PRKCB, SMC1A, GTF2I, KRT7, HSPA4, CNIH1, PRIM1, HSP90B1, UAP1, TGM2, PTBP3, HNRNPAB, IARS2, S100A12, SOBP, BRD4, DSP, EIF4A1, ADI1, EED, YEATS4, TMX1,
ZFAND1, POLG2, TFPI2, RRM2, BTG3, HNRNPR, CTPS1, TMX4, RNASEH1, KRT19, CLC, DNAJC9, IGFBP4, NOL11, TFF1, PRKD3, CHST11, LSM5, MMADHC, KIF15, RAD51C, TSPAN13, CCNE2, GALNT3, ZDHHC13,
FKBP11, ACTN4, CDKN2A, ENG, SF3A2, PDIA3, CANT1, BAX, LPP, CREB1, TXNDC9, GNAS, GLB1L2, LAP3, IFRD2, PTTG1, ELANE, NCAM1, THAP11, SELL, FLNB, FSTL1, GFRA1, A2M, KIF14,
PURA, BGN, CCND2, YME1L1, TFB2M, TOR1AIP1, NEK2, CDH19, ATP10B, MAGEA4, LYZ, AIM2, MED1, TMPO, PIK3R1, CYP27B1, BUB1, GOLT1B, FRZB, PFN2, NT5E, DTL, CCNB1IP1, UBA5, IL1B,
COCH, MAGEA12, PLAT, SLC39A14, LRRFIP1, ADGRE5, STEAP1, FGB, SPCS1, FBXO5, PCNA, ANP32E, HAPLN1, GNA15, LAMB1, TNC, NFATC4, DCT, PLAC8, SUMO3, YWHAQ, GRB7, PCP4, FMOD, U2SURP,
POSTN, FAM120A, MAGEA3, ORC1, CEBPZ, HHEX, CANX, TIMM9, SCAF4, HSPA1A, P2RY14, DSCC1, ACAN, ZNF586, SRSF1, RPRD1A, GPR18, MMP9, TNFRSF11B, TUBG1, F12, EYA1, CREBZF, KRT18, SMC2,
STK39, UBE3B, SLC26A2, NFATC3, CCDC47, IGFBP2, KRT13, GALNT12, LMNB1, POLE2, THBS2, TPM4, SAP30, AEBP1, UBE2S, SPRY4, PSCA, MYB, IGFBP5, UNC50, PDIA6, DCLRE1C, NETO2

Down-regulated or lower (245):
GPRC5A, IQCK, TNNC2, SERPINI1, GPRC5B, NVL, MME, MECOM, VSNL1, CRYM, MYOF, LRRN3, CXCL2, COL4A5, MYL1, PI3, MYBPC2, CKM, HNMT, IGF2BP3, SULT1C2, ACOT9, AKR1C3, ITPRID2, DEGS1,
KLHL41, CD36, NELL2, LIMCH1, ZSCAN31, ATP2A2, MAGED2, ATF3, PAPSS2, SSBP2, AQP3, SAT1, MYRF, E2F2, HOPX, OSBPL1A, SOSTDC1, SERPINB6, SOX17, RCBTB2, GPM6A, AMIGO2, TNFAIP2, SPATA7, APOE,
SMARCD3, MB, LPL, LGR5, ATP6V1D, LOXL2, WFDC2, ADIRF, OPTN, SLPI, CES1, DMD, BIK, IL7R, RAB40B, NAV3, CYP4B1, MBTPS1, SNAP25, EFNA1, PTGDS, DES, SEMA3C, CDKN1A, DPYSL4,
TNNC1, ZFPM2, CAP2, PELI1, CPA3, KLK10, DACH1, CRYAB, TUBB2A, ARHGAP29, BIN1, FNBP1L, COL1A2, ZDHHC11, MTCL1, LGALS1, CRAT, RNASET2, SLC7A11, ZNF395, F2RL1, OXA1L, GPC3, OSR2, MEIS2,
PDLIM1, C3, PPP1R13B, CLU, RNASE1, PFKFB3, BST2, GMPR, CHST1, LCN2, TRIM16, TLR4, KRT23, SCD, AHNAK2, RPS6KA2, MYL2, SCD5, PALMD, IER5, CD44, ACTG2, MYLK, BASP1, CEBPA,
FBLN1, AK1, NUP85, TUFT1, TMOD1, RELB, TTN, PDE4DIP, VNN1, GSTM3, SOX9, DCLK1, SYT1, BTG2, SYBU, PTHLH, NQO2, CLDN1, TGFBR2, ACTA1, PLD3, TNNI1, APOD, OPHN1, CXCL5,
SPP1, ZIC1, PDGFD, DKK3, DAXX, COL5A2, AKR1C1, ERBB4, TUBA4A, SHB, GNG11, FLRT3, PHYH, NRIP3, ABLIM1, STMN2, ASS1, RTN2, IL32, FLNC, LGALS3, AKR1C2, HSPB8, PRKCH, CD52,
NEBL, CXCL14, DEFB1, MYBPC1, EEF1A2, CXCL3, RGCC, GJA1, SFN, ATP1A2, DSG1, TPM3, CAV1, BAG3, PGC, GGA1, KLF10, RASSF2, CFD, S100A2, DAPK1, PIP, TNNT1, GASK1B, CNOT4,
BPHL, ANOS1, STUB1, DHCR24, GATA6, SGK1, ITM2A, MANSC1, CDR2L, ABCC3, MAFF, FAM107A, CASP10, CARMIL1, KLK11, CX3CR1, PRKCQ, FILIP1L, TPM2, RIN2, PPM1H, PDZD2, CAV2, NACC2, PDZK1IP1,
ATP9A, ISG15, NFKBIE, COL3A1, BHLHE41, SFRP4, MYO6, NEU1, WNT5A, NEFH, RHOBTB1, RTN3, GNAI1, PLAAT3, F3, PTPRM, CD55, BEX3, GALNT7, HSDL2
